Organism: Homo sapiens
Source: Enrichr library Drug Perturbations from GEO 2014 (part 1 of 3)
Set type: genes differentially expressed after treatment with a drug or compound
Resource: http://www.ncbi.nlm.nih.gov/geo/

Up-regulated or higher (6813):
MAPKBP1, RNF2, BC043556, MFAP5, JPH2, AI275776, PART1, SPANXB1, PRKN, TAF2, 234114_AT, KIAA1755, H93721, AA632758, 239091_AT, FILIP1L, AI655311, OR7E35P, TENT5B, PPM1L, PHTF2, SULF1, MAGEB4, SLAIN2, GINS4,
GH1, PI4K2B, U88968, CPLANE1, LOC730631, Z73903, ELK4, LURAP1L, SNHG4, HNRNPA3, AL831831, FGF14, AIFM2, GFPT1, AW206728, TGIF1, PSMD9, STYK1, AI923633, RIPK4, AL832298, ATP10D, RBL1, KRT71, BF059698,
MLLT3, LGALS4, UBR4, LINC00924, SYF2, CACNB4, MEI1, LOC100507156, PGLYRP4, GPATCH2, LOC100289294, FXR1, SACM1L, FAM27E2, ELMO2, AK027027, LOC100507007, AI816849, 220701_AT, AV705507, TOX2, AK021807, DIPK2A, B4GALNT1, ZNF333,
NUDT4B, TMEM41B, 221138_S_AT, CCDC91, ZNF90, AI654982, LOC100505478, BHLHE40, HDAC5, C21orf91, BC036630, MYOCD, BDNF-AS, CBX5, 237153_AT, LRRC4C, DKFZP547J222, AF090944, EEF1AKMT3, PDIK1L, WNK1, LOC100133131, BC031996, SEC63, CADPS,
MTERF4, SAMD9L, SPIRE2, MAGI3, LOC338620, ZNF414, AF049656, AK092083, BF223214, ZNRD2-DT, COL4A5, AF147397, DEPDC1, CNGA3, AL050065, SSR1, ALDH6A1, ZBTB42, DLGAP2, TEKT4P2, PHLPP1, TMEM98, GLDC, OR10A3, MRPL19,
BE897147, KDM6A, AL137637, TMEM63A, FGFR1, GLUD1, TP63, LOC641515, PHLPP2, AA629068, BC035733, SYTL3, BE219874, BC043433, SCN7A, AI076370, SS18, FLT3, ITGAM, HOXA6, LOC100127974, ANKRD34C, CYP2E1, AA401256, MTHFSD,
EZH1, CLK4, NYAP2, FHIP2A, LOC100289610, NEB, AI203093, S100A5, 240446_AT, LOC100506521, FPR3, RASGRP3, DNMT3L, SPPL2B, MEX3B, RPS27L, CCDC90B, AW140122, X79782, RB1-DT, OFCC1, KIF5B, GUSBP15, CA1, AF208859,
LOC283588, TMCO5A, HNRNPD, KRT5, S100B, BG055027, BSN, TESK2, WDR35, AI674915, M14624, AL833420, EIF5A2, R30930, C9orf152, NEK3, ACVR1, ZNF789, AF086444, AV739195, EEIG1, AI827473, QRFPR, LOC100129884, 244813_AT,
RABGAP1L, DDX3X, GRIK3, BC037339, PAX8, DHX29, STX17, AU158705, R85839, IGIP, SLC2A13, KCNN2, R37396, EMCN, BTG1, SPTLC2, ACAP2, FST, FOXN3, KCNK1, FCRL4, GRAMD2B, SLC2A5, BC042961, RFX2,
DSTYK, AK023757, BM678713, AF086225, DCHS2, SEMA4D, PCDHB10, ENOX1, LOC100131510, CIRBP, LOC100507248, CALHM2, ZSCAN12, CAPRIN1, AW601184, N74444, MAP3K7, IBA57, DUSP5, SSX2IP, BE671532, AI469960, LOC284561, HECTD2, DNM3,
BC034007, AL110258, OSGIN2, TAB3, CD28, IFI44, AK021952, CARD9, AA465189, GAREM1, P3H2, SLC17A8, REPS2, CTNNB1, ZFP64, SESN1, RNGTT, AF118079, BC042991, PARPBP, PRKCI, VPS36, AW467471, AW850555, AL050106,
CD6, PNN, SLC22A13, TRPV3, PEX13, SLC17A7, IGL, AL110230, IDS, GAS5, AK022461, LAIR2, BF109132, LEPROT, AW450929, 230410_AT, CCDC150, MOSPD2, LOC100505545, TRIM49, CD72, ZCCHC7, MPDU1, AI820886, LARP6,
MICAL3, GPR137C, MAP3K4, YWHAE, UACA, 1556347_AT, SEL1L3, GNAS, MROH1, YIPF4, PLCH1, MYO10, FBXL17, BAIAP2L1, AK025137, AKAP9, RS1, CLSPN, KCNJ8, AF118071, LOC400622, BF055352, PPP2CA, TSPAN18, AK027219,
AW301766, SP140L, AL137510, BC017976, ACTR3BP2, CAPN10, MED31, VRK3, DLX2, TRIB3, LOC284933, TMEM9B, AF090886, FLJ32955, MAPK10, AW337166, AK023629, S100PBP, AW299775, AI969784, SP3, AI806583, AK000144, DYNC2I1, CCDC158,
238918_AT, LINC00836, SALL4, IKZF3, AI821584, TRIM50, ZFX, CLXN, AW450626, LINC00868, DOCK4, AL050079, RIGI, PIGA, PPP1R9A, NUP160, LINC00473, LGALS8, NSD2, ARHGAP9, 217224_AT, AL831888, TAT, AW827204, EPHA4,
TGFBR1, BUB1, MYCBP, KRT17, ONECUT1, 243942_AT, OR1A2, AK8, AI912566, AA706922, DIS3, LAMP3, FKBP1B, BE502725, BC043543, AA779230, 239258_AT, MAPK7, 234898_AT, ZNF843, CLDN4, BF476936, TYROBP, XKRX, ADAMTSL1,
CEP152, LINC00324, NSFL1C, TRAF4, CASP8AP2, HNRNPA1P27, TAOK2, H2BP1, AF234262, BC040628, LOC100506274, CCL22, GHRL, AA694187, TLE2, KRTAP5-AS1, LOC100505501, AK021679, AV753357, USP2, LINC00842, AF147436, BM728509, DCST2, OGT,
EXOC6, AI057305, RPP30, ST8SIA6-AS1, MELTF-AS1, SFT2D3, CLIP3, AA642402, AL162055, AF060168, MTSS1, JRKL, RASGRF1, SLC28A3, ARL6IP6, MBP, CFAP47, SRD5A3, FNIP1, AF113683, AV700815, UGP2, BQ013657, AK024242, KLK3,
1552563_A_AT, 239502_AT, AL832577, AI733288, FRMD4B, MTCL1, GPATCH2L, LOC100506469, AA045174, QTMAN, AL050032, SLX4, PBX2, LOC100508968, AL038450, PLIN5, MYCL, AI457965, VSX1, SCIN, NBEA, BC036684, NEIL3, BF513346, SOSTDC1,
KMO, AU146646, BC042527, AJUBA, CCL23, AF035317, EMSY, AJ297963, PPIP5K1, LINC01465, ZCCHC2, FOXK2, BTF3L4, C4orf46, TBL1X, TXLNGY, ZNF493, 1555059_AT, AF144054, EFCAB14, AVPI1, BC039530, C17orf100, AL109716, BSG,
AW086074, FAM110C, ABTB3, VPS37C, PHEX, MRTFA, ACSL6, TMEM114, AK026792, GMEB1, NAA38, VGLL3, AF086272, WDR91, SCG2, HERC2P7, DLG1-AS1, SLC34A3, CA14, NANOG, CTDSPL, LOC100131608, RFX7, GRID2, SH3D19,
RASA4, FLYWCH1, ZDHHC13, ZBED5-AS1, BG771949, PLG, AV658773, RASGEF1B, AL117603, AF161364, CLPB, DIO2, AF083121, GYPC, KLHDC8A, TCTN2, LOC100129961, POU6F1, ERBB4, AI821496, CTDSPL2, CHRNA5, CAMK1G, MINDY2, SIX1,
TMEM170A, PHC3, BM676963, SFMBT2, PPP1R9B, NCAM2, INTS14, RNF19A, AI740629, BM662141, THTPA, RNF144B, DCP1A, LOC595101, AI633618, CTBP1, ZNF596, WSCD2, C3orf62, TMEM126B, LOC285957, NEXMIF, ARHGAP33, SNTN, ABCB1,
LDHAL6B, AI810103, PHTF1, SLC25A30, HOXD3, KLK4, LRATD1, CDKN1C, LOC388820, SMAD6, AW451426, DDI2, AW016812, BC038533, CD1B, ATL3, AA909691, MAGEA9B, 236801_AT, TIGD2, TAFA5, ST3GAL1, HOPX, AI684439, AA631103,
MYEF2, AF075064, AI819940, AA215381, DDX18, 221589_S_AT, LIN52, AI022632, 239775_AT, BF439736, LAG3, ZNF440, WTAP, ARL4A, SCARF1, MTARC1, WASF1, CHST15, PKP4, GCNT1, SLC25A22, ACTR2, IKZF5, REG1CP, 220467_AT,
PROSER1, BC037927, MRS2, ADAM22, PDPN, AL833239, ANPEP, HDAC8, AJ011378, LATS1, LOC100288911, PWRN2, SOD2, KHNYN, VPS13B, ELAVL4, MLLT10, KAT7, PIP4P2, AW063472, ZNF254, AI953048, TADA1, UBR2, AF086429,
LYLDT1, AK024928, WDR93, AI694421, HLA-DPB1, 230512_X_AT, BC039384, BF509371, SIDT1, AF131841, PRKD2, ZSCAN30, CBX8, BE856980, HECTD4, ERLIN2, NAPEPLD, TRD, AVL9, RCAN3, HOXB7, RMDN1, AK026731, PLCXD1, ESCO2,
LOC728606, GABRA4, GDPD1, PRMT3, AK024518, DNAJC5B, BG106093, MBNL3, ZFTA, GABPB1, PAIP2, RASAL2, CDC42EP4, ASXL3, KLK10, SCML1, OR51A1P, GJA10, ADCY7, NPAS2, TMPRSS11E, R80241, SIRAL1, GNRHR, AW236954,
MESP1, A1CF, LNPK, ZXDB, GCLC, TNRC6B, TMEM245, CYP3A4, ZNF704, BC005018, HAL, GTF2H2B, TCEANC, S100G, AI275419, GPR12, TMEM37, ISL2, DDIT4, KIAA0485, WDFY4, ISYNA1, AA781404, ZNF451, PPP2R3A,
AW962458, JDP2, BF438330, GMPS, AL390176, AL832806, KBTBD2, CTCFL, NRDC, SGCD, ZNF236, OR51E2, DCAF15, TRABD2A, CFHR4, CREB1, GALNT7, AF075078, CA313430, ADGRE1, CACNA1F, CPA3, AI640482, DRD5, 1554281_AT,
CFAP68, AF086027, PRDM2, WEE1, LACC1, DYNC2H1, H60689, AW975117, GCOM1, RECQL5, TMEM165, ACSL5, BC043004, ING3, AW079553, POPDC1, BMF, GPR155, APAF1, BTBD19, HPS5, BF510545, KDM1B, ARID2, GPC5,
FOXO1, CTSE, LOC115110, CC2D1B, MIER3, LACTB, KLF6, FRMD6, CLCN3, SAMD4B, RFESD, ADAM9, AW134504, LOC100287015, VPS50, NDUFS1, POU2F2, F11, ANXA11, LOC100129406, AI740589, ARHGEF40, TGM3, BC042378, BC034798,
CTNNA1, INPP4B, AK097593, DPT, AL833307, 244802_AT, H41167, ZNF211, FGF16, AK022078, AI733484, KCMF1, MAPRE2, PAQR8, RPS6KA6, IQCF4P, TMEM106B, 239735_AT, GAP43, IQSEC3, KYNU, LOC441179, LINC00304, CDIPTOSP, RP2,
HCRTR1, AU157675, RCHY1, AK024138, RPS27A, OSBP2, TP53INP1, CLIP4, CRAMP1, AF015124, AF086478, MED4, DIP2A, RGS12, T70087, STOM, WT1, LOC100132731, FAM20A, AW972669, HPGD, ZNF331, W93230, HYOU1, LINC00668,
ZNF547, NR2C2, AU158137, BC040892, KMT2E, MAGEA4, DCUN1D1, ZDHHC11, LINC01816, ADCYAP1, UBE2W, TM7SF3, DMWD, BF196334, PCED1B, REV1, SH3TC2, AF086137, FUT6, ATL1, BC038788, RAB3GAP2, SH3RF1, TRIO, OLFM2,
TMEM70, AFDN, BC037848, SNHG11, LOC100505728, BC041871, ARHGAP28, ERAP1, IL36B, TMEM68, ZNF277, X63966, ZNF260, GLI2, RNASEH1, IGHG1, FOXD2, PHOSPHO2, KCTD15, AL079289, R99939, TUT7, AU156421, FAABTP, IRAK3,
SHPRH, ERP27, HBP1, SV2B, ACKR3, BC038195, BPNT1, BE550153, CLN5, TTC39C, PCDHB15, HOXB8, LOC100506142, CD84, CDR1, ODAPH, DCC, ZFAND5, AI810803, 1561166_A_AT, DSG3, MYO18B, MBNL1-AS1, FBXW2, LOC400692,
HOXA10, AU144382, MAPK15, GAL, BE139685, SERPINB3, ZFHX4-AS1, BC029915, FLRT3, IRF2, ULK4, ADAM18, WBP2, IDH1, LOC100131015, AK097954, NEURL1B, SLIT2, PRIM2, NUDT9P1, FLJ38717, AK026267, AI344345, PARVB, FLJ45445,
KCNJ13, PSPC1, ATP2C2, AI288424, TTC17, BE825318, AA053875, NTRK2, BF591633, ABCA6, BF930294, SLMAP, CMTR2, SYDE2, R20529, BF791698, CNP, VAPA, AI927941, EXOC5, AI148006, LINC00663, BC040925, IRF2BP2, CLEC12A,
AU147903, AI740763, AK098724, ERBB2, BTBD18, B4GALT6, IL5RA, PCDHB7, LOC100506051, PLEKHM1, CXCL14, PRPF38A, ARGLU1, RABL6, EPPIN, BRDT, SBF2-AS1, EHD4, CBFA2T2, CEP170, MTF2, AL157472, DMP1, C8orf44, GSTM5,
MFAP3, KIF6, LINC00667, BC034158, AW770102, M85292, SLCO4C1, TARS3, N65982, AI301859, BF433103, SOWAHC, BC038672, ARMC7, DRC11, RAPGEF5, ZRANB3, 236921_AT, NEUROD6, RPS6KA3, AA731746, AK002184, SPRTN, 1552867_AT, TLE4,
TMEM117, AA905214, IGK, H71146, CAPZA1, AK025045, SH2D4A, AK022004, CFAP74, LRP12, C3orf38, LOC399491, DKFZP761C1711, AL359599, LIMCH1, SPEF2, CHIC2, LOC100505518, FLJ00290, CORO6, LOC643201, 1570266_X_AT, SLC6A16, LOC100507237, AA741074,
TMTC3, AI769673, SOX2, SLC22A11, AI017888, PDE3B, AA743565, IFIH1, SLC25A39, AK026789, AW029203, AI245300, BE219617, BC041007, BG540549, EIF2AK3, ZIK1, ACER3, STK16, HERPUD2, 242787_AT, PATL2, H04388, MLIP, PKD1L2,
AW051712, TMPRSS2, MAGEE1, ST8SIA4, GRAMD1C, ARHGAP15, NFKBIZ, WDR38, BE466139, INTS4, 235928_AT, AL109698, LMO3, EGLN3, AV649579, AU144570, PDX1, LOC100510292, SEC24D, ZNF117, AI684551, AW779917, OTP, LONRF3, LOC100131941,
CYP4F29P, BCAP29, ACVR2A, SMCHD1, HCAR3, NRXN1, ANKH, AW295037, MED14, IL17RD, H07112, PLEKHG3, FGB, AV760769, KDM5C, SIK1, NAA30, FOXN2, 242434_AT, TRIB2, CENPVL2, ZNF184, NELFA, GYPA, ZNF655,
PPY, RBBP4, AK021930, AI139639, SLC22A8, CLDN16, LINC00839, NAA11, MOB1A, RETSAT, SLC6A15, BE551550, RASSF5, IFNA13, 235274_AT, AK025352, HTR2A, RAD51D, CHP1, ABO, BF476809, AI821895, APRG1, 230655_AT, AI990790,
F9, CXCR4, NASP, FAM131A, NCEH1, LOC730184, ARHGEF39, AW138775, SERP2, ARHGEF9, BF447148, AW665321, SLC6A14, MAP7D1, SPART, CASQ2, ARK2C, WDR11, H14374, BAG2, EFEMP1, GATAD1, SCML4, L34409, MGC16142,
OR51J1, IRF2BPL, RIPOR1, AW197320, EZHIP, AGPAT5, AL117529, HYCC2, NKAPD1, BF801735, BC040644, MID1, UBE2J1, LOC114224, ZNF532, ARL5B, RAB21, PHF10, MSH3, OR5L2, TRPC5OS, BC028406, ANGEL2, HCLS1, GALNS,
AF384996, AI076941, AL110290, SRY, DOK3, SCAPER, CHD5, CCND2, RO60, DPY19L3, Z21967, AW080028, WDR26, SLC11A2, LOC100130502, GBP1, TRIM66, AI539426, TBC1D9, B3GNT2, NPIPB3, RND3, EGFLAM-AS2, SEPSECS, RTTN,
FOXJ3, ZRANB1, JADE3, CDH6, IFTAP, LIX1L, BM353142, RIBC2, LINC00622, B3GALNT2, KCNJ4, SDAD1, CDKN1B, R22891, AK022067, CD55, ARAP2, SEC22B, CTAGE8, LOC388948, PRMT2, BI598440, ANP32E, AF070565, BE670987,
LCE2B, BU680030, AF118078, ADAM5, FKBP7, AL389956, TRAPPC13, AI911516, SF1, ARL10, MPEG1, CMTM6, EXT1, INSL3, ITFG1, AF085948, 234867_AT, SLC66A3, TCP11L2, SERPINB13, 244116_AT, CPEB2, C10orf90, RPL13AP17, AI741601,
AF130101, LOC100507634, TRIL, AU145367, 232653_AT, CYP1A1, CAMK2A, SYNPO, 242506_AT, CAVIN1, PDE11A, MS4A7, ARID5B, AL832405, SELENOP, GRSF1, BC033535, FAM193B, MACROD2, RIT1, CCNB3, DENND4C, N64867, RMST, TBC1D13,
SCN4B, PHIP, CASC15, EFL1, CTSS, HERC4, CASD1, PSD3, SLC16A10, CWH43, ZNF140, ABL1, MMP13, LOC100507266, PKP2, VCAM1, RIN2, MTMR11, ARNT, TMEM87B, ARHGAP21, TAS2R50, DNAJB4, ZNF107, BQ028191,
AI624440, PML, OVOL1, AL110237, ZSCAN5A, MXRA5, H05785, DOCK8-AS1, TMEM67, F8, KNG1, ASMTL, NAV2, AI689940, BC016631, CDC14A, LOC440864, BKGD, AU147152, MYOD1, T93073, ANXA1, HNRNPU, GATA3, UBA3,
AK074478, TMTC2, OR1D2, SMAD2, BC036426, VIPR2, SLC2A11, AK023839, FAM117B, PLEKHM3, BF001965, ZNF670, SLC24A2, GABPB1-IT1, AK024470, BF671141, SRGAP2C, INSC, ZSWIM5, DHX8, TEAD2, AU159040, KLHL8, CD5L, ARHGAP27,
SLF1, SOCS2, ABHD1, LOC284219, SEPTIN9, TTN-AS1, ASB3, DCST1, 244045_AT, R20647, 243368_AT, MISO1, SIRT5, ING1, AI698001, KAT2B, LMO4, LOC152586, FGFR1OP2, FOXD2-AS1, KITLG, FAM186A, 230657_AT, GAGE1, AK026386,
SCAI, SGPP1, ZNF264, PKN2, AI791832, NANOS2, LOC100130700, GOLGA8H, AF075107, AF088047, PABIR3, TMEM45B, RBM46, ZNF418, CDK1, AF098968, ARL5C, ITGB3, FOXQ1, USF2, SLC36A4, MECOM, CRYBG1, 220729_AT, GRB14,
215036_AT, WDFY1, PPP2R2B, A2M-AS1, LRRFIP1, AV649582, ARPP21, ZNF585A, AI796536, NFATC2IP, SKIC3, FAM230B, 208360_S_AT, GRB7, PLEKHA5, CYTOR, ZBTB38, SOD3, TRAFD1, RFWD3, BTN2A2, EFR3A, KCNJ3, FAM76B, ARHGDIA,
EEA1, ZNF778, 231244_AT, AK024910, PDLIM7, AA825510, CARMN, PNLIPRP3, 242720_AT, RNF208, GSPT2, LOC100287927, BCL2L15, AK024553, GPX2, LEF1, OTOGL, GJC1, AL043482, SPEN, SLC9A1, AB015434, AI360832, BE503388, AW104978,
KIF18A, MAOB, AL037473, KLF2, EIF4A2, M74301, ETFBKMT, KCNK10, GOLPH3L, GTPBP8, SMARCB1, TRIM16L, DNAJC30, ANXA3, 216490_X_AT, BF970044, SIX5, 1562661_AT, DUSP4, ASB4, HKDC1, BE348804, LOC100506577, LMNB1, LOC643837,
CALN1, 220833_AT, BC040597, BC013392, TUSC7, ZNF24, PREPL, LOC100507495, LOC100130111, TP53, AF147300, DNAJC6, 236552_AT, AF119880, NR3C1, AW294031, PTP4A1, ITGB6, AF334792, B3GAT1-DT, AI300571, R95741, BF511660, PTPN4, TRBC1,
DLX3, FAM30A, LOC93444, SNAI3, LOC100506847, COX19, CSPG5, PPFIBP2, LOC145474, FBXO32, AK025190, AF017336, H28915, AL832724, TTTY14, DESI2, OCM2, AW297742, NT5C1B, RIMS2, BTG2, FAM78A, METTL15, OCR1, RARA,
PICALM, DYNC1I1, SLC12A5, ALG13, BC043373, TP53INP2, NIN, AMIGO2, BF346537, U58658, BF724206, AF116684, SMARCC2, SNHG14, SCAMPER, C2CD3, AL049997, GAFA3, LOC100288617, AW297257, AK025253, LOC100507654, ZNF19, ZZEF1, RBM4B,
ITPRID2, LINC00184, LOC286052, BC040602, USP3-AS1, RFXAP, AI360167, FFAR2, TNRC6C, 242201_AT, P2RY4, BNIP3L, IRF2BP1, C18590, GSN-AS1, NRG1, ZNF100, AI424825, PIGX, IFT88, PDCD2, FBLN1, AI632692, BF448300, TMEM156,
1555845_AT, PHACTR2, CNST, FASN, PCSK7, PLCXD3, CPSF2, AI631888, AI820887, RIMKLA, FHL5, NAALAD2, AW663447, AU147064, AI693606, BC041003, AV718349, AA281619, BE551073, AI417007, FAM120A, AA344860, BF515595, TAS2R45, AK026701,
PDE7B, USP36, TRPC7, TFDP2, CKAP2, SERPINA1, AF086318, PAPOLG, PALMD, CYP2U1, MAFK, BCLAF3, BG292251, ANKRD36BP2, NMBR, TARP, PP14571, LOC728543, GSDMB, PADI2, RALGAPB, NUFIP1, AL359594, KLK13, CETN3,
SOX11, AK000834, FAM229B, 240663_AT, AF130071, L25664, BF508839, TBC1D8, KIAA1549L, NUTM2B, BF526066, RPL17, MYO6, SERAC1, XCR1, 1560868_S_AT, TLK2, BC033908, RD3, ACE, IGFBP6, ASH1L, AK026379, CHEK1, AA804585,
R47946, DEFB114, TTC21B, APPL1, BE463896, PLPPR4, BF508868, HOXD8, GORAB, AK000019, LOC100131662, USP9X, LOC100505774, VPS9D1, ALDH1L2, AA769100, BC033513, CD58, LOC254128, CYP4B1, MIR3936HG, PHF8, BC039444, 236148_AT, TRAM1,
PTCH1, ENPP1, BC019347, CST8, BC010432, ZC3H12D, TRERF1, AK025161, YWHAH, CDK6, LOC100507193, SBF2, NSD3, PNPLA2, LOC100507009, PTPN21, FCRLA, AOX1, FKBP10, SYCE1L, AW297510, AP1S2, AA668763, ACTL9, CDKL2,
CCNE2, HCG27, MPDZ, GRIA4, TTL, HSD17B3, ZNF442, PGM2L1, CCDC88A, N50912, 228292_AT, WWC1, AK026026, MTRR, SNX25, LIMA1, AW069499, AI093492, ATAD2B, AL832759, NFATC1, APBB2, C8G, NCKAP5L, FAM13A-AS1,
GOLGA6L9, AF119839, AK022192, ERICH6, SMR3B, W81117, MOGAT2, LOC100506730, AI733955, ATP2B1-AS1, TFCP2L1, RBMS2, FLJ32255, 239780_AT, ARL8B, HERC6, SESTD1, MED23, CNOT9, RNF146, 220969_S_AT, KRTAP4-8, BE927766, GHR, HEXIM1,
AI056971, IRF5, AL109705, NUP50, ENO1, PSME4, PTPN14, TM6SF1, BPIFA4P, SEC16B, CD59, ZNF280B, LOC100506843, LILRA3, FAM171B, CA311143, HYDIN, 244286_AT, AI823546, BC041008, CELP, MAGEA8, AF130108, GDF9, AI631210,
BRWD1, AL134451, AI417117, CR1, CEP128, BF514363, PHLDB3, BC017896, ANKHD1, LOC100288939, AA088388, FAM110B, GASK1A, MOSPD1, RIPOR3, SEC22C, RXRB, RELB, TNFRSF19, SMAD1, STAG3L4, ARG1, TSACC, LOC401320, LINC00951,
LOC441204, MYADM, SHLD1, BG720148, MON1B, EPG5, BC017893, GOLGA8B, TMEM237, BC039471, GIMAP1, ALDOAP2, SCGB1D2, AI791225, TBX5, PLXNA2, AV661798, COL3A1, VEZT, 241890_AT, ID3, 239063_AT, ADGRA2, NDRG3, LOC145783,
CDK8, ABCC5, MTA1, AW207863, ABCB5, RNASEL, OR2B2, PCDHB4, REEP3, PRB4, BF195312, LARS1, ASAP1, BEX1, 240549_AT, AI435163, BC029448, NRF1, AI023320, AW371924, 240019_AT, LOC284688, PACS1, BC041402, CARD8-AS1,
VPS13A, AI459554, PCNX4, BC042903, PEAK1, 244792_AT, RAB33B, RAPGEF6, PRSS1, ADAM1A, BC022892, CLCN4, BFSP2-AS1, AA688152, BF115851, BIN2, NUP58, LOC100134259, DAW1, AA668261, ZNF252P, RNASE4, BC033946, ZNF207, AI732422,
BC042094, FUT8-AS1, LIPH, OLFML2A, BAZ2B, COL9A2, HS2ST1, THRB, AU146027, H61459, AW022267, BE675108, SIRPB1, R05505, CADM3, ATP2B1, EXD2, AA001941, PRKAA1, FMO2, GUCY1A1, ABLIM2, BC031962, SLAMF6, ARL13B,
LRP2, U87229, SEC14L1P1, SDHAF4, RAP2B, YLPM1, AK026269, BPTF, R61533, 236109_AT, ARRDC3, ARHGAP12, AK025054, CSGALNACT1, USP53, HLA-DPA1, ZNF677, AU147038, AW593931, BMPR1B, CSAD, AA648486, BF508786, KMT2B, ELANE,
EFNA1, C20606, BE675486, AL049782, AL833585, AI097640, BE066500, AW629478, CARS2, BAZ1A, CDCA2, OR5P2, BC013250, BC040901, OR8G2P, SDR9C7, SPINK7, C1orf52, FAHD2A, H16725, BC040576, AA747291, CDC42EP3, HNRNPL, TM9SF1,
N72610, MAP4K4, GALNT10, AL049355, PMS1, EED, NIBAN3, BC041948, ADGRG6, NT5DC4, AK022022, 1570588_AT, AF087983, DCUN1D2, AW302765, LINC02870, STK38L, MUC13, GUSBP3, 236322_AT, 221057_AT, SSBP3, AF279782, AA534722, STRN,
SMIM12, PCGEM1, W84667, BC015429, UTRN, AK022181, ST20-AS1, AA528070, KATNAL1, TTLL7, HMCN1, RBM7, FAM13A, LOC650293, PALS1, HSH2D, LNX1, EFCAB6, HACD4, BF207870, LOC400748, BC018684, LOC100506652, 234848_AT, SPAG8,
KDM6B, LPIN2, ERLEC1, BF112037, PRAMEF2, LOC100133920, C20orf181, LOC400684, IL32, MS4A4A, AW064223, AA526907, CD1C, BF512882, TMC6, ZNF518A, RAB3B, AI821649, FGF1, AW341664, CCL11, PAQR3, HSPA1L, GON4L, UBE2Q1,
USP46, BC040335, CD9, TACC1, SIM2, RGS17, PXMP4, TCEA3, PDZD9, ZNF846, AL831894, BC038465, AU148008, L3MBTL4, CALR, YTHDC2, MOK, BE883841, KCTD18, PILRB, AI435590, LOC100507374, AA423893, PRKAR2B, RAB20,
AI820050, CYBB, AI198906, PIM3, ADAD1, P2RX2, AW449577, BC038553, NFIX, R39126, ARHGAP30, BF061333, AI936034, PTEN, TSPYL1, BAP1, KAT14, AW292751, AA496799, CACNA1B, HSFY2, 1555129_AT, HMBOX1, AK026429, TMSB15B,
BEND7, AA883153, CRTC3, KRT7, RHOQ, BCAR1, AL833566, U43279, DLL1, AW975013, MARCHF7, ORMDL3, DLG5-AS1, CTHRC1, SYNRG, CCN4, AI703397, AA016292, DCAF10, LOC158402, TPD52L3, H88923, AW973253, IRF6, IL18BP,
GMCL1, DPYSL2, PEX5, TMC8, DYRK2, L10404, LINC00328, LRCH3, BC037197, SHCBP1, OTULINL, AF339802, TUBA8, AW004885, TXNDC16, PCGF6, AGK, 244803_AT, IDI2-AS1, PTGR3, DOCK7, SPATA24, BF056273, BPIFA2, RNF216,
HNMT, SSBP1, ZEB1-AS1, CSRNP3, OFD1, SLC30A6, AI280328, ACTR3, BF961733, GIT2, OR2L1P, MICAL2, CD36, BC035780, CREB5, LOC642313, TWF1, AK025101, ZNF641, 234371_AT, ARHGEF11, ABCC4, PPHLN1, AI792315, SCN3A,
229409_S_AT, BF448046, BF970185, CD8B, RDH10, AA401733, GPR137, BM683657, AK025072, BC037537, CXCL13, MYO19, ATP4B, SAMD13, BG536728, TONSL, FOXF1, AL355688, SLC44A1, IKZF2, WDR27, LOC100506725, CEP19, EYA4, SPMIP8,
239752_AT, AV710542, STK38, DZIP3, SPEM2, AI343000, MCTP1, LINC00320, 243966_AT, LHX9, AU147115, 233116_AT, AU151342, 242066_AT, BC042181, SPMIP2, ARHGEF2, AW268719, RHO, FGF13, PTER, EDDM3A, AF119847, IREB2, BF516583,
ERGIC1, 1554232_A_AT, FAM3C, TBXAS1, MRTFB, UNC5C, VPS41, ZNF776, 237774_AT, AW452647, C14394, LOC150051, TSPAN10, FSTL1, LOC439938, C4orf33, IGHD, AP2B1, AW149422, WDFY3-AS2, AU147980, AK021551, RALGAPA2, BC024252, LRRC3,
NFYA, PDGFRA, 242749_AT, LINC00205, FEV, AW450171, CERS5, LOC643355, PRM3, TGFB2, KLC2, LOC100129767, AI797382, PDP1, AI953914, AW628665, PRODH2, TCTN1, AL137475, STEAP4, APLNR, DUBR, BC008637, C1QTNF7, FMN2

Gene set: estradiol homo sapiens gpl570 gds3283 chdir
Study: GDS3283
